AC-76-JB92_0.01uM
Homo sapiens, Harmonizome dataset NIBR DRUG-seq U2OS MoA Box Gene Expression Profiles

Dose=0.01uM, Aurora-A (ARK1) Kinase Inhibitors;Heat Shock Protein 27 (hsp27) Inhibitors;TNF-alpha Release Inhibitors;MAPKAP-K2 (MK2) Inhibitors targeting AURKA, MAPKAPK5, MAPKAPK2 (Novartis, 16119021)

Link: https://pubchem.ncbi.nlm.nih.gov/compound/16119021
Set type: drug perturbation
Association: gene-drug perturbation associations by differential expression of gene following drug perturbation
Measurement: gene expression by RNA-seq

Increased expression (2):
- BEST4 (bestrophin 4)
- GRIK5 (glutamate ionotropic receptor kainate type subunit 5)

Decreased expression (1):
PPP1CA
